# Ifosfamide-17 mg/kg in Saline-Rat-Bone marrow-3d

Organism: Rattus norvegicus
Source: Enrichr library DrugMatrix
Set type: genes differentially expressed in rat or human cells and tissues after a compound
Resource: https://ntp.niehs.nih.gov/drugmatrix/

Up-regulated or higher (343):
Snrnp27 Nup210 Ccni Tarbp2 Ddx42 Rfwd3 Dnajc9 Rasa3 Gatad1 Orai1 Samd9 Jagn1 Stmp1 Irf7 Guk1 Ssx2ip Wdr45 Cd36 Ucp2 Usp38 Minpp1 Plcg1 Psme2 Ube2b Trappc1
Gata1 Psme1 Cox18 Triobp Skap2 Gch1 Ptdss1 Ing4 Degs1 Ptpn11 Ttyh3 C2 Lzts2 Eef1e1 Ifit1 Ddx6 Bri3 Immt Sec11a Ccl6 Stip1 Tpm4 Psmg1 Atp1b3 Pip4k2a
Marchf6 Gins1 Eif4ebp1 Ndel1 Tubb5 Ctsf Gas2l1 Ctdsp1 Inpp5b Hipk1 Dusp7 Fam117a S100a4 Npc2 Zranb2 Hrh3 Rsad2 Alad Cbln2 Cdh1 Dot1l Wdr13 Rb1 Dapk1 Mob2
Slc40a1 Smox Ei24 LOC100910973 Vdac3 Alas2 Creg1 Pgap6 Ybx3 Sec22b Tsc22d1 Selp Ankmy2 Anp32e Nfe2l2 Atp5mc3 Ankib1 Tln1 Tmem14c Mtmr2 Notch2 Tuba1b Wbp2 Tomm22 Zfp422
C1qc Mylk2 Rrp7a Npy Ncaph2 Nedd4 Hbs1l Zmat2 Timm17b Lyl1 Cxcl16 Dek Aurkb Rps8 Zfp524 Dync1li2 Apoe Fech Lat C17h6orf62-ps1 Polr2f Rpp30 Cxcl12 Hcfc1r1 Rmnd5a
Rraga Vcam1 Prdx2 Espl1 Rhog Ndufb11 Pnp Bin1 Marcks Rfc2 Cdr2 Ncapd2 Lage3 Trappc10 Gclm Snx3 C1qb Kat2b Ypel4 Rac1 Peds1 Fn3k Vim Mbtps1 Cnppd1
Zfyve21 Cdc42ep3 Larp4b Emb Taf4 Zfp36l2 Nedd4l Evi2a Rrm1 Nkg7 Atp2b1 Rmdn3 Taldo1 Chd4 Ebf3 Gp5 Tmem9b Katnbl1 Tsc22d4 Hrg Inhbe Rpl23 Slc16a1 Cavin2 Usp7
Mkrn1 Kifap3 Nipsnap3a Ppp1cb Pip5k1b Lgals3bp Cdk1 Ceacam1 Mfn2 Ifrd2 Atp6ap2 Rab8b Cd63 Farsb Vwf Cd48 Fcna Dennd5a Lig1 Bloc1s5 Clp1 Trak2 Ca2 Marf1 Npm1
Incenp Tprg1l Nup93 Mvk Cox5a Otud4 Pop7 Ppp1r9b Mybl2 Hemgn Cltc Adra1b Tcf19 Exosc5 Dclre1a Slc4a1 Ldha Nap1l4 Unc119 Sdcbp Ggh Rack1 Hk1 Tgfbr1 Fhl1
Gsr Prg2 Rpl10 Tjap1 Irf9 Ap2m1 Ndufs7 Canx Myh9 RGD1564906 Gypc Prkar2a Cdkn2c Haus4 Bcas2 Ctbp1 Akt2 Psmd3 Pdlim1 Nmnat3 Sod1 Atosb Fcgrt Tubb4b Fermt3
Cfl1 Mki67 Asxl1 Flna Psmc5 Tagln2 Furin Rad23b Rab11b Bpgm Ppif Glul Mpc1 Dnase1l3 Pgk1 F5 Cited4 C1h19orf12 Galnt2 Gda Lgals3 Bcl2l13 Vps51 Oser1 Arpp21
Selenop Sars1 Pgam1 Mgat3 Ppp1r13b Hmox1 Cdc25b Akr1a1 Gstp1 Reln Slc25a3 Usp5 Hprt1 Igfbp5 Bltp1 Memo1 Lamp1 Ppp3ca Rpl10a Ssr2 Psmd2 Fgl2 Tns1 Ube2r2 Pecr
Atg101 Papss1 Selenbp1 Septin5 Banf1 Maf1 Ckap5 Tacr1 Cotl1 Rnf19a Hopx Rps10 Dhrs11 Stx6 Pole Ccna2 Mpst Ptgds Myl11 Nptxr Hmbs Tmem222 Prc1 Apeh Abcb10
Tmcc2 Coa5 Usp18 Kel Rec114 Mdc1 C1qa Ralbp1 Abhd8 Ptpa Srsf5 Pcna Rbpms2 Pgm2l1 Rpl6 Adtrp Kgd4 Xpo7

Down-regulated or lower (257):
Acp5, Acsl4, Actl6a, Acyp1, Adgre5, Adora3, Adprs, Aif1, Akap17a, Akt1, Aldh3a2, Ankrd10, Ankrd13c, Anxa1, Ap1s2, Arap1, Arf5, Arhgap11a, Arhgdib, Arhgef18, Arl5c, Arl6ip5, Arrb2, Asb8, Asns,
Atp5f1a, Atp6v0b, Atp6v1a, Bach1, Baz1b, Blk, Bloc1s2, Blzf1, Bnip3l, Bst1, Btf3, Ccdc59, Cd37, Cd74, Cdip1, Cdipt, Cdv3l1, Cenpt, Chd3, Chordc1, Clk4, Clta, Cnn2, Cnp, Col10a1,
Col1a1, Commd8, Cox7a2l, Cox7b, Creld2, Ctcf, Ctse, Cxxc5, Cyb561a3, Ddx39a, Dennd4b, Dhrs1, Dohh, Dpp4, Dusp11, Dusp2, Ebf1, Eef1b2, Eef1g, Eif3h, Eif4a1, Eif4e, Eps8, Erp29, Etnk1,
Ewsr1, Fam111a, Fam120a, Fbl, Fbxo11, Fcmr, Fcnb, Fmnl3, Fth1, Gdi2, Glcci1, Gmfg, Gnb1, Gripap1, H1f0, Hadh, Hck, Hip1r, Hmga2, Hmgb1, Hmgb2, Hmgn3, Hnrnpk, Hnrnpm, Hp,
Hspa5, Hspa8, Hspe1, Ibsp, Ifrd1, Il16, Il2rg, Ints14, Isca1, Jchain, Kcna2, Khk, Laptm5, Lcn2, Lig4, Limd2, Lmbrd1, Lmo4, LOC120102456, LOC682398, LOC685548, Lsm14a, Lsp1, Lyar, Lyz2,
Macroh2a1, Mgst1, Mier1, Mmp9, Mpnd, Mrfap1, Mrps5, Msrb1, Mvd, Myadm, Ndufa5, Ndufb7, Ndufv2, Nedd8, Cbfb, Nid2, Nlgn2, Nme2, Nnt, Nop53, Nsa2, Ostf1, Pacsin2, Pan3, Phf2,
Pik3cd, Pitpna, Pkib, Plac8, Plbd1, Plcl2, Pld2, Polr2g, Popdc2, Prelid1, Prpf38b, Prph, Prr13, Psma4, Psmb3, Psmc2, Psme4, Pth2r, Ptp4a3, Ptpn18, Ptpn6, Pts, Rab24, Rab4b, Rab5if,
Ralgps2, Ran, Rassf5, Rbbp7, Rbis, Rbm10, Rbm22, Rbm39, Resf1, RGD1561181, RGD1563521, Rgs12, Rgs2, Rnaset2, Rnf10, Rpl12, Rpl21, Rpl32, Rpl35a, Rpl39, Rps11, Rps17, Rps19, Rps20, Rps3a,
Rps6, Rpsa, Rsl1d1, S100a9, Samm50, Scoc, Sdf2l1, Selenoh, Sert1, Sf3b2, Sfpq, Sike1, Sit1, Slc35b4, Smad5, Smap2, Smco4, Son, Sparc, Spcs3, Srsf3, Ssrp1, Stat2, Stk10, Stk38,
Stmn1, Sub1, Syk, Syvn1, Tardbp, Tbca, Tcof1, Tlnrd1, Tmed9, Tmem263, Tpt1, Tspan3, Txnip, Tyrobp, Uba2, Ubl3, Ugdh, Unc93b1, Uqcrh, Use1, Usp3, Vdac2, Vps25, Vsir, Xpo1,
Ybx1, Ypel3, Ywhah, Zc3h15-ps3, Zfand6, Zfp638, Zup1
